# DOCK8

Organism: Homo sapiens
Source: Harmonizome dataset LINCS L1000 CMAP CRISPR Knockout Consensus Signatures
Set type: gene perturbation
Association: gene-gene associations by differential expression of gene A following perturbation of gene B
Measurement: gene expression by L1000 assay

dedicator of cytokinesis 8. This gene encodes a member of the DOCK180 family of guanine nucleotide exchange factors. Guanine nucleotide exchange factors interact with Rho GTPases and are components of intracellular signaling networks. Mutations in this gene result in the autosomal recessive form of the hyper-IgE syndrome. Alternatively spliced transcript variants encoding different isoforms have been described.[provided by RefSeq, Jun 2010] (NCBI Entrez Gene Database, 81704)

Increased expression (250):
CEBPA, LMNB1, POLE2, ARID4A, LEPR, PRDX2, KIF20A, ZBTB18, RPS4Y1, TMSB15A, DLGAP5, NMU, NUCKS1, CHI3L1, OLFM1, CD99, TRMT5, ACSL5, HSD11B1, CDC7, HMGB1, NUSAP1, CCNF, DNAJA3, CD302,
FOXF1, HADHA, LMO2, THYN1, TFPI, FBXO5, KIF18B, NCAPD3, GPSM2, CDC20, OIP5, SLC37A4, CASP2, KRT19, NR2F1, SPC25, PSRC1, PPA2, CDCA4, INSIG1, BIRC5, SUB1, THAP12, SPARCL1, NTS,
HS2ST1, CDKN2C, IFITM2, RAPSN, SKP2, DEPDC1, PRC1, FSTL1, ASPM, TARDBP, TMX1, ANP32E, TOP2A, BCHE, COL3A1, DEK, SELENOP, RTN2, BST2, AKR7A2, ALDH1A2, GET1, SDC2, NHS, ZNF22,
SORL1, LY6E, DCK, FBXO21, AMH, FADS1, MCM6, PRIM1, HPF1, RACGAP1, APOB, NEIL3, PKIA, RAD23B, TAF9B, DCXR, SRGN, LBR, KLHL23, TFDP1, E2F8, CPS1, PSIP1, NDC80, DEFA5,
IMPA2, TMEM38B, SERPING1, CCNA2, KANK2, PER3, RUVBL1, GANAB, TCFL5, GLUL, RSBN1, ICMT, SLC25A15, FXYD6, LGALS13, PMS1, GINS1, RCN2, KIF14, BMI1, HMGN2, AURKA, DPAGT1, SC5D, USP7,
ATF1, REEP1, ITGAE, FAM216A, CDKN3, REG3A, TIA1, MCM2, HNRNPA3, PDLIM3, CHN1, FOXM1, SERPINB9, H2AX, FASN, COL1A2, HELLS, B3GNT1, RPA3, PBK, MRPL20, ACAD8, KIF4A, MSX1, LGR5,
DPY19L4, PIMREG, HMGB3, RMI1, KIAA0232, HMGB2, ADGRG2, NSD2, PTN, MDFIC, USP1, RESF1, DHFR, COQ2, CHEK2, ACAT2, RNASEH2A, NBPF10, MECOM, H1-0, ZFPM2, SERPIND1, ZEB1, SRP9, PARPBP,
DCHS1, RAB28, SPIN1, SLC35E2B, NEK2, IFITM1, IGFBP1, TMEM100, KIF15, IGFBP5, ALDOC, FBXO3, C1R, PCLAF, HMGN1, ANXA6, LIG1, DDX46, PCGF3, FASTKD3, NCAPG2, STMN1, ZSCAN31, SOX11, EXOSC8,
BACE1, NLGN4X, FMO3, SACS, AGPAT5, MCM5, DPYSL3, MAD2L1, SLC24A3, MFAP4, N4BP2L2, RAD51AP1, FANCG, STON1, GAS1, POGLUT2, ELOVL6, SALL2, TAF15, TMEM106C, ZNF443, CDC25B, TYMS, DHCR7, ZNF423,
DUT, CP, ASF1A, RARRES2, TYROBP, WDR76, TACC3, UBE2S, SSBP2, PDIA3, B3GALNT1, STT3A, SLC5A6, PCGF2, ATAD2, DBF4, LCMT2, TSPYL5, SPON1, HSPA13, FANCI, G0S2, PAX6, MST1, SAP30

Decreased expression (249):
GPRC5A, COG7, CDKN1A, PDZK1IP1, MVP, HSPA1A, KRT14, CRYAB, XIC, HSPA2, SERPINB2, IPO13, DNAJB2, AMIGO2, TNFSF10, RELB, NDRG1, LAMC2, TSPAN1, PHLDA2, GPNMB, SGK1, ISG20, IL32, NPIPB3,
JAG1, HMOX1, SAT1, GADD45A, TGFA, HSPA6, BTG2, CAPN3, HSPB1, AKR1B10, ATP6V1D, KRT6A, AOC1, ADM, IFI27, FN1, CTSD, IER5, KRT81, AIM2, SIK1, LCN2, TUBB2A, APOD, ABLIM1,
MAP7, MT1X, BIK, H2BC5, THBS1, PERP, TM4SF1, TUFT1, ECM1, KYNU, TNIP1, KLF4, UPP1, CA12, PEG10, AHNAK2, S100A11, GSTP1, MICAL1, CARMIL1, PTHLH, OPTN, IKBKE, GGT1, PTK2B,
ZNF91, CYB5R1, CSTA, ITGA3, MUC5B, RFTN1, KRT7, S100P, EIF5, SPOCK1, PPP1R15A, AQP3, TIPARP, RIOK3, DIPK1A, CLTB, IRF6, MAP1LC3B, ALDH1A1, SQSTM1, SLPI, KRT17, SIRPA, HTRA1, UCHL1,
RRAGC, KRT6B, LITAF, SLC31A2, TACSTD2, MYO5A, ARHGEF2, PLK2, QPCT, JUNB, ARPP19, CLDN8, PYCARD, SWAP70, LGALS3BP, RTCA, POLDIP2, MICAL2, KLF6, SULT1C2, ETHE1, MSMB, AKR1B1, SLC7A7, FOSL1,
SLC18A1, CAPG, ARHGEF3, FGFBP1, KRT5, GPR137B, SERPINA5, MYH9, SLC2A1, ZMAT3, CD79B, CD37, FRMD4B, ABHD4, NEBL, DGKA, VEGFA, FXYD2, GALNT14, FBN2, FSCN1, TRIM29, HDAC9, CNTN1, S100A9,
BIRC3, DNAJB1, NCF1C, SCPEP1, SMPDL3A, ITGB4, MT1G, LGALS2, SLC2A6, SLC39A8, EPB41L3, FTH1, HSD11B2, KRT16, CTSC, H2AC6, RNF128, HMGCS2, SMURF1, ATF3, SERPINA1, OSBPL10, INAVA, MAP7D1, ANXA1,
PLEKHB2, MYO1E, PSAP, ZC3H12A, MIR22HG, TCL1A, TPD52L1, SFRP1, RRAS, CD9, AKR1C2, CXCL2, SOX10, PIK3IP1, CXCL13, CCN3, LAMB3, LBH, RRAGA, AZGP1, CYP24A1, FHL2, AKAP9, TUBA4A, SEMA3B,
CYP27B1, PRSS8, GPX2, TOX3, NEDD9, HOMER3, PIGR, DUSP5, PLEK2, ITGB6, PXDC1, MYOF, LAMA3, MAL, COL17A1, ANK2, SPRR1B, KCNJ16, ELL2, PPP1R16B, TP53I3, CXCL8, ATP6V1F, SPIB, ZEB2,
TPD52, MAFF, GCNT3, RND3, DNAJC12, BASP1, CALB1, TNFAIP3, TCN1, AMDHD2, HGD, DEPTOR, INA, ATOX1, MAST4, CCN2, INPP4B, MINK1, BCL3, MITF, CYP1B1, MAD1L1, SERPINE1, LTBP2

Link: https://ncbi.nlm.nih.gov/gene/81704
